LJP006 MCF10A 3H-afatinib-0.37
Homo sapiens, Enrichr library LINCS L1000 Chem Pert

Set type: genes differentially expressed after treatment with a drug or compound
Resource: https://clue.io/

Up-regulated or higher (52):
ABCB1, ACKR3, AKR1C1, AKR1C2, AKR1C3, AUTS2, C1QA, C1QB, CD163, CDKN1B, EDNRB, ENPP2, FBLN1, FCGBP, FGFR3, FOLR1, GJA1, GLUL, GPX3, H1-2, HLA-DQA1, HMGN3, HMOX1, HSPB8, ID2,
IGSF3, JUP, MMP10, MTSS1, MTUS1, MUC2, NEAT1, NNMT, NPR3, PEG10, PIR, PLAC8, PROM1, PSENEN, RABGAP1L, SELENOP, SLC26A2, SNX11, SPON1, TAGLN, TCF4, TCFL5, TLE1, TMT1A, TSC22D3,
TSPAN13, VAV3

Down-regulated or lower (86):
- ARHGEF2 (Rho/Rac guanine nucleotide exchange factor 2)
- LIF (LIF interleukin 6 family cytokine)
- EGR3 (early growth response 3)
- DHRS2 (dehydrogenase/reductase 2)
- ZFP36L1 (ZFP36 like 1 zinc finger CCCH-type)
- SPRY4 (sprouty RTK signaling antagonist 4)
- NT5E (5'-nucleotidase ecto)
- SOX9 (SRY-box transcription factor 9)
- TSPAN5 (tetraspanin 5)
- HOXA10 (homeobox A10)
- PHLDA1 (pleckstrin homology like domain family A member 1)
- F3 (coagulation factor III, tissue factor)
- G0S2 (G0/G1 switch 2)
- ADRB2 (adrenoceptor beta 2)
- LGALS1 (galectin 1)
- PDGFA (platelet derived growth factor subunit A)
- SLC20A1 (solute carrier family 20 member 1)
- CD9 (CD9 molecule)
- EGR2 (early growth response 2)
- PRNP (prion protein (Kanno blood group))
- EPHA2 (EPH receptor A2)
- SCG5 (secretogranin V)
- PLAU (plasminogen activator, urokinase)
- CXCL8 (C-X-C motif chemokine ligand 8)
- ALDH1A3 (aldehyde dehydrogenase 1 family member A3)
- PDLIM5 (PDZ and LIM domain 5)
- PLAUR (plasminogen activator, urokinase receptor)
- FHL2 (four and a half LIM domains 2)
- IER3 (immediate early response 3)
- IL1A (interleukin 1 alpha)
- PHLDA2 (pleckstrin homology like domain family A member 2)
- AZGP1 (alpha-2-glycoprotein 1, zinc-binding)
- IER2 (immediate early response 2)
- SDC4 (syndecan 4)
- EREG (epiregulin)
- TSC22D1 (TSC22 domain family member 1)
- PER2 (period circadian regulator 2)
- CCN1 (cellular communication network factor 1)
- HMGA2 (high mobility group AT-hook 2)
- PLAT (plasminogen activator, tissue type)
- SPARC (secreted protein acidic and cysteine rich)
- SLC38A1 (solute carrier family 38 member 1)
- RGS10 (regulator of G protein signaling 10)
- DUSP4 (dual specificity phosphatase 4)
- BID (BH3 interacting domain death agonist)
- DKK1 (dickkopf Wnt signaling pathway inhibitor 1)
- AREG (amphiregulin)
- BHLHE40 (basic helix-loop-helix family member e40)
- KRT18 (keratin 18)
- LRIG1 (leucine rich repeats and immunoglobulin like domains 1)
- WEE1 (WEE1 G2 checkpoint kinase)
- TF (transferrin)
- CCL20 (C-C motif chemokine ligand 20)
- ANO1 (anoctamin 1)
- ENC1 (ectodermal-neural cortex 1)
- IGF2BP3 (insulin like growth factor 2 mRNA binding protein 3)
- SLC1A4 (solute carrier family 1 member 4)
- FOSB (FosB proto-oncogene, AP-1 transcription factor subunit)
- KYNU (kynureninase)
- LDLR (low density lipoprotein receptor)
- DUSP6 (dual specificity phosphatase 6)
- GDF15 (growth differentiation factor 15)
- DUSP5 (dual specificity phosphatase 5)
- HSP90B1 (heat shock protein 90 beta family member 1)
- MYC (MYC proto-oncogene, bHLH transcription factor)
- RRS1 (regulator of ribosome synthesis 1)
- FOSL1 (FOS like 1, AP-1 transcription factor subunit)
- JUN (Jun proto-oncogene, AP-1 transcription factor subunit)
- MCL1 (MCL1 apoptosis regulator, BCL2 family member)
- MAFF (MAF bZIP transcription factor F)
- F5 (coagulation factor V)
- HBEGF (heparin binding EGF like growth factor)
- LTF (lactotransferrin)
- EIF4A1 (eukaryotic translation initiation factor 4A1)
- EGR1 (early growth response 1)
- SH2B3 (SH2B adaptor protein 3)
- CDC42EP3 (CDC42 effector protein 3)
- IL1B (interleukin 1 beta)
- CSNK1E (casein kinase 1 epsilon)
- NRGN (neurogranin)
- CLDN4 (claudin 4)
- VEGFC (vascular endothelial growth factor C)
- GEM (GTP binding protein overexpressed in skeletal muscle)
- STX1A (syntaxin 1A)
- SNRPE (small nuclear ribonucleoprotein polypeptide E)
- STC1 (stanniocalcin 1)
